Organism: Homo sapiens
Source: BioGRID ORCS
Library: Brunello (human) (CRISPRn, knockout, Cas9)
Format: Pool, phenotype screen
Genes scored: 19114
Analysis: MaGeCK
Hit criterion: Score.2 (p-Value) < 0.05
Study: Shifrut E (2018), PMID 30449619

Hits (559):
ELOB, SOCS1, RASA2, CBLB, DGKZ, CDKN1B, ANKHD1-EIF4EBP3, DGKA, ARID1A, TMEM222, STAT6, MEF2D, FUBP1, CD5, CST8, ANP32B, ZNF783, CAPN5, NDUFB10, PI16, KHNYN, UBASH3A, SMIM3, HIC1, BCL6,
LINC02876, SPMIP2, KRIT1, ARIH2, PPIL6, TMEM121B, PLK3, NUDT9, NR1H2, ARHGAP5, OPN3, RNF7, IKBKE, SLCO4C1, ACSL4, CTDSP1, SOCS3, BIRC6, TENM3, SIGLEC15, TNFAIP3, ARHGEF3, UBQLN1, ITGA6, KREMEN1,
TNK1, BCL11B, DUSP4, MRPL17, UBOX5, ABTB3, TMED4, TAF7L, AHR, PLP1, EEIG1, MAP2K3, CTPS2, ZBTB47, ST8SIA1, CD1E, PCDHGA3, FKBP7, SPIN4, CACNG5, ATXN3, GHSR, TTN, PER3, TRPC7,
SHLD2, ELOC, GRIFIN, ITM2A, PCGF3, NCF2, NHSL2, SULT1C4, S1PR3, CCNI2, ADPRS, PEX11B, ZNF160, TEX9, BRD8, LZTR1, ARID1B, CLEC4M, MYOG, RIMBP2, RBM28, GCFC2, ELK4, NAT1, PATE4,
SPATA18, CD8A, SH2B3, NEFH, LDLR, CFD, PTPN4, LETM2, LDHAL6A, UBE2E1, DCAF12, PIGG, IP6K3, SLC22A14, CDKN2AIP, FBXO21, BPIFB2, C2orf68, CORIN, NCKAP5L, SLC66A1, EDC4, PUM1, NPIPA3, POTEJ,
CFAP52, SAC3D1, LANCL1, SCGB1D4, SYK, CD52, PBX4, PGPEP1, NOL4, LPAR4, DEPP1, MRPL11, ZNF696, HS3ST3A1, ZNF629, NPAS1, APCDD1, VCAN, NHERF1, PTPN7, PRDM6, RCOR1, FAM111B, TRIM68, NDUFS7,
RIT2, C11orf58, CHAD, EIF5A2, NOSTRIN, STUB1, PIGP, C6orf118, PHF21A, NRP2, KIAA1191, FOLR2, UQCRC1, SYDE1, CES1, NCOA1, ZNF705D, LRSAM1, TRIM11, SLC7A4, TSPYL6, TSGA10IP, AGO1, FPR1, TIMM23B,
SNCAIP, CTAG1B, PCDHB16, ACTR8, NIPSNAP2, BHLHE40, EDN3, BLZF1, OR52L1, MXD4, NMT1, APOBEC4, ENOSF1, CENPF, ANKRD11, ITGA4, SCN3A, CYP11B2, PRICKLE1, PICK1, INS-IGF2, KPLCE, HSPE1-MOB4, SH3BGRL, DDHD1,
KIF21B, REPIN1, ZNF628, FAM209A, ADAMDEC1, PRR23A, KEAP1, VPS37B, TMEM131L, SOCS2, ENO4, CD200R1L, SAA2-SAA4, TIMMDC1, RSAD1, TPTE, HEPACAM, HCCS, MC5R, SLC25A1, RAD51B, PDCL, PPP1R13B, NDUFB6, MAGEA12,
SLC22A4, PLEKHA8, LIM2, MRPL35, WDR25, ZYX, CBX8, ARHGEF1, TGFB2, DNAJC14, ZBP1, ANGPTL4, MRPS17, JMJD7-PLA2G4B, SYCP1, PNLIPRP2, RNF186, KRTAP10-8, MKNK1, ZNF799, AP3M2, TAPBPL, DBNDD2, EHBP1L1, LINC02751,
RASL12, SUPT20HL2, CASR, ACSM3, HNRNPDL, PCF11, KIF27, TENT5D, TLCD1, AHDC1, PDZD4, CCDC134, SPECC1L, RAB4B, MRPS26, WFDC2, LSM11, HLA-F, DUSP8, NPR1, CFAP57, GSK3B, MRPS10, ADCY6, RANBP6,
NRN1L, DNAH5, OR8D2, TRIB2, UBE2F, CASKIN2, ZNF587B, PPM1G, BORCS7, H2AC1, ANKRD20A1, WFDC3, PPP6C, PHF3, SMIM43, MOK, NPY, TNIP1, FBXO7, ZCWPW1, SH3KBP1, XKRY, ACTR1A, VASH2, TSC2,
TUBE1, CRIPT, PNPLA7, SPEF1, BHMT, CCNYL1, FGA, WIPF3, PARP2, LINC02909, SFRP1, LCE3D, CIMAP1C, OR2T3, KCNK12, AKAP13, CCND1, PROK1, VPS13C, ULBP3, ATP1B4, LRRC10, SPINK4, MAP3K2, SMCO4,
GLRX, MRGPRX4, MAGEB16, RHOXF2B, NEB, TBXA2R, CALN1, FABP5, CFL2, SH3TC2, BOC, PKD1L1, TAT, RALYL, UBA7, UBE2QL1, SOAT2, KLHDC2, MMGT1, PEAK1, CDK3, SMURF1, CRYGB, GAL3ST3, LRP8,
ZSCAN2, IL10RB, LACTBL1, ACACA, HPX, PCBP2, MYO1A, ANTXR2, TLE1, TBL1Y, ZNF774, SBNO2, OMD, ARMC2, AACS, DPYSL2, NEU4, GCSAM, GNAI2, STAR, TGFBI, GTF2B, UFC1, MYH6, INTS2,
UIMC1, HCAR3, R3HDM2, RASAL3, SPINDOC, COL11A2, NICOL1, PLEKHO2, ZNF865, FBXO28, SLC6A6, C8orf89, RFTN1, E4F1, 43351, VWA5B1, SEC14L3, PLVAP, ATXN1, HCN1, TBPL1, USP13, SLC48A1, KRT38, SLC9A1,
USP49, KRTAP16-1, MDM4, CDK16, FGF16, FBXO41, TMEM87B, JARID2, PRORY, AGMAT, RGS14, APOL3, GOLPH3, NEXMIF, UQCR10, HSD17B12, ATXN7L3, LCLAT1, CLEC12B, SKI, RUSC1-AS1, STRA6, CRYBB1, TATDN2, NKG7,
OR10A5, BCAS3, SMARCA2, UBR3, LINC02903, PNRC1, MLLT3, SLC2A11, SLA2, RTN3, SZRD1, NWD2, CLDN24, RARB, ST20-MTHFS, CCDC32, GFI1B, ECE2, LRRC47, PDLIM2, THNSL1, RXRG, GTF3C6, MORF4L1, PRAC2,
MYOT, ABRAXAS2, SLFN11, ARHGAP15, SLC6A14, RPGRIP1L, PCNX3, ZNF80, ZBTB49, MYCBP2, LIPK, OCLN, SLTM, NAXD, ELAVL4, TCFL5, USP3, TMEM259, FAM177A1, RFLNA, MTIF2, CHMP7, CSMD1, FBXW9, ZNF33A,
ZBTB25, KLHL38, FEM1A, EBF1, ZNF655, NCKIPSD, FGB, XPO4, LIAT1, DEPDC4, FAM3C, HYAL4, METRNL, MRPS23, METTL27, TBL1XR1, BMP10, C10orf90, ODAD3, LITAF, CASC3, CFAP91, C16orf78, DUSP28, ING4,
LCE3E, GLRX2, PCDHB9, NMT2, FKBP8, G6PC2, XRCC1, GABRG2, H2AZ1, ZNF684, GAS1, RNF5, CD101, SAMD5, LINC02873, MIDEAS, ESYT3, DRC10, HSD17B10, HLA-DMA, LONRF3, TUT4, TMEM212, RNASE3, SOX18,
SETD1A, ALDOC, SPRN, MBD2, ZNF134, REEP5, LCN6, EPS8L2, LIMS3, OR2W3, KY, ATXN7, OR51G1, UBA6, FNDC3B, BCAT2, TAS2R1, PCDH10, STARD7, MAGEF1, SIGLEC12, TWIST1, TUBA8, GALNS, KAZALD1,
KRTAP10-5, NCR3LG1, CYC1, MYO1H, MFAP1, DIRAS1, DMBX1, OR4C3, ATP8B4

Screen: T cell proliferation inhibition genes in CD8+ T s (primary-derived)
in order to screen primary human T cells the authors introduce traceable sgRNA cassettes by lentivirus followed by electroporation with Cas9 protein, this technique is termed SLICE in their paper|authors use fluorescent dye (CFSE) to differentiate proliferating cells
Cells: CD8+ T s (primary-derived) (Regulatory T cell)
Setup: Timecourse, 4 Days
Phenotype: protein/peptide accumulation
